MAF SIRNA MACROPHAGE HUMAN GSE98368 RNASEQ DOWN
Homo sapiens, ChEA3 benchmark signatures

Content: genes that go down after a single transcription factor is knocked out, knocked down or overexpressed (GEO study)

Genes (458):
ABCC5 ABHD12 ACLY ACTB ACTG1 ACTR2 ADAP2 ADCY7 ADD1 ADORA3 AHNAK AIF1 AKAP13 ANKH ANO6 ANP32A ANXA4 ANXA6 AP1B1 AP2A2 AP2M1 APLP2 ARAP1 ARHGAP30 ARHGAP4
ARHGDIB ARHGEF1 ARPC3 ARPC4 ARRB2 ASAH1 ATF6B ATP1B1 ATP6V0A1 ATP8B4 ATRN B2M BLTP2 BLVRB C1QA C1QC C3AR1 CAB39 CALM2 CALM3 CALR CANX CAP1 CAPN1 CAPZA2
CAPZB CCR1 CD14 CD164 CD180 CD302 CD36 CD4 CD46 CD63 CD68 CD84 CD93 CD99 CDC42 CELF1 CFL1 CLIC1 CLTC CMKLR1 CNOT1 COLEC12 COLGALT1 CORO1A CORO1B
CORO1C COTL1 CPVL CREG1 CRTAP CSF1R CSF3R CST3 CTSA CTSB CTSC CTSH CTSS CTSZ CYBB CYFIP1 CYP51A1 CYTH4 DAB2 DAPK1 DAZAP2 DBNL DCPH1 DDX17 DDX3X
DENND11 DENND4B DHCR24 DHRS9 DNAJC5 DNM2 DOCK11 DOCK2 EEF1G EEF2 EHBP1L1 EHD4 EIF4G1 EIF6 EMB EMILIN2 ENTPD1 EPB41L3 EPS15 ERP29 ETS2 F13A1 FABP4 FADS1 FADS2
FCER1G FCGBP FCGR2A FCGR3A FCGRT FCN1 FDFT1 FDPS FES FGD2 FGL2 FKBP15 FLI1 FLII FNBP1 FOLR2 FPR3 FRMD4B FTL FUCA1 G3BP2 GAA GABARAP GAS7 GASK1B
GCNT1 GGA2 GLIPR1 GLMP GNAI2 GNAS GNB1 GNG2 GNPDA1 GNPTAB GNS GPNMB GPR34 GRAMD4 GRB2 GRK2 GRN H1-0 HADHA HAVCR2 HCLS1 HELZ HEXA HGSNAT HLA-A
HLA-DMA HLA-DMB HLA-DQB1 HLA-DRB5 HLA-E HMGCR HMGCS1 HMOX1 HNMT HNRNPA2B1 HNRNPF HNRNPK HOOK3 HSD17B4 HSP90B1 HSPA1A IDH1 IDH2 IDI1 IFI16 IFI30 IL10RA IL6R INPP5D INPPL1
INSIG1 IQGAP1 IQGAP2 IRF5 ITGA4 ITGAM ITGB5 ITM2B ITPR2 ITSN1 KCNAB2 KCTD12 KLF13 KMT2D LACC1 LDLR LGALS1 LGMN LILRB2 LILRB5 LPAR6 LSS M6PR MACF1 MAF
MAN2B1 MAP3K1 MAP3K3 MAP4K4 MARCKS MEF2C MFSD1 MGAT4A MGAT5 MGLL MKNK1 MLEC MNDA MOB1A MOGAT1 MPEG1 MRC1 MS4A4A MS4A6A MSMO1 MSN MT-ATP6 MT-CO1 MT-CO2 MT-CYB
MT-ND2 MT-ND3 MT-ND4 MT-ND4L MT-ND5 MT-ND6 MTHFR MTSS1 MYCBP2 MYH9 MYL6 MYO1F MYO5A MYO7A MYO9B NAGA NAGK NAIP NBPF19 NBR1 NCF4 NCKAP1L NCOA4 NECAP2 NEU1
NFAM1 NFE2L1 NFXL1 NINJ1 NISCH NPC2 NPL NUMA1 OAZ1 OAZ2 OGDH OGFRL1 OS9 P4HB PANK3 PARP14 PARP4 PARVG PDIA6 PECAM1 PFDN5 PFN1 PGK1 PHKB PICALM
PID1 PIK3AP1 PIK3R5 PJA2 PLA2G15 PLBD2 PLCB2 PLD3 PLEC PLEK PLEKHB2 PLEKHM2 PLEKHO2 PLOD1 PLXNB2 PLXND1 PPIB PPP1R18 PPP2R1A PREX1 PRKACB PRRC2A PTBP3 PTPRC PTPRJ
PXMP2 PYGL QKI RAB31 RAB3IL1 RAB5C RASSF2 RB1 RCSD1 RESF1 RGL1 RHOA RHOG RIN2 RNASE6 RNASET2 RNF130 RNF213 RPL13A RPL15 RPL3 RPL9 RPS11 RPS24 RPS3A
RPS4X RTN3 RXRA S100A4 S100A6 SAMHD1 SAMSN1 SARAF SCAMP2 SCPEP1 SELPLG SEPTIN6 SEPTIN9 SERF2 SERINC1 SERPINB2 SETX SF3B1 SGMS1 SGPL1 SH3BGRL SIGLEC1 SKAP2 SLC22A5 SLC35F6
SLC37A2 SLC38A10 SLC38A7 SLC46A1 SLC4A7 SLC6A4 SLC6A6 SLC9A9 SLCO2B1 SLFN11 SNN SNX1 SNX2 SNX6 SOAT2 SON SPCS3 SPEN SPTLC1 SPTLC2 SQLE SREBF2 SRPRA SRRM2 SSR1
SSR3 STAB1 STAT6 STOM SYK SYNE3 TACC1 TADA2A TBC1D14 TBC1D9B TBXAS1 TGFBR1 TGFBR2 TGOLN2 THBS1 TIMP2 TLN1 TLR4 TMBIM6 TMEM123 TMEM164 TMSB4X TNFAIP2 TNFRSF11A TNFRSF14
TNFRSF1B TNS1 TPCN1 TPD52L2 TPM3 TPP1 TPT1 TSPAN4 TTC7A TTYH3 TUBA1A TUBA1B TUBB2A TXNIP TYROBP UAP1L1 UBA1 UBC UNC93B1 VAMP8 VCP VSIG4 WASF2 WDR6 WDR81
WNK1 WWP1 YWHAB ZEB2 ZFYVE26 ZNF106 ZNF385A ZYX
